Low-Protein Diet Fat Content GSE135448 1
Homo sapiens, Enrichr library RNAseq Automatic GEO Signatures Human

Study: GSE135448
Set type: genes differentially expressed between conditions of a GEO RNA-seq study

Up-regulated or higher (250):
DNHD1, GTF2IP13, SPDYE16, SSPOP, TEX14, PYY, NAAA, MORN1, CDNF, RP11-266L9.6, AGXT, SEMA6C, TUBBP10, AGBL4, ONECUT1, SLC9A7, BCAT2, OSBPL6, GOLGA6B, MOV10L1, TMEM17, GCHFR, GADD45G, SPATC1, ZNF99,
MT1JP, AC093838.4, PON3, AGXT2, TFR2, DUSP19, LRRC74B, ACKR4, RP11-166B2.1, GCNT1P3, KALRN, RAB17, SLC25A48, MRNIP, AC213203.1, OGG1, SLC1A2, SLC51A, CCDC196, HSD3B2, AR, SLC38A11, GPHRB, SPATA13, TBC1D2,
RPL7AP15, WASH3P, MBL1P, GCAT, RP11-514P8.6, FITM1, FBXW12, CROCC, AC016577.1, DEPDC7, MYO18A, INS-IGF2, ANO7, SPATA46, CYP3A43, ARMH1, OPLAH, CNPY3, CTB-50E14.5, ZNF444, ZNF764, CELSR1, ZDHHC19, SLC16A10, RP11-175P13.3,
TTC41P, LRG1, COBLL1, MAU2, SLC52A1, MTMR4, HOGA1, MAST2, ZBTB48, AC005077.14, RHBG, RP11-111F5.5, FHIP1A, MYH7B, ALDH6A1, MUM1, ZNF117, CLK3, GRTP1, ARMC5, KCNC4, ZNF839, RP11-382B18.5, TSC2, TPGS1,
C3P1, PLEC, SPTBN4, PKD1, NOS1AP, DLEC1, SLC25A37, KCND3, UPK3BL1, ACVR2B, BAHCC1, SMIM1, ABCD4, MTHFD1, SPRY3, ZNF20, CLDN20, CYP4F3, PDLIM1P4, ZFAND5, RP11-231C14.6, GPR162, CPSF1, MT1A, AMD1P4,
TIAM1, RP3-486I3.4, SLC46A1, ACTR3C, TPRG1, WDR88, F11, ASS1, CD82, FYTTD1P1, PSD4, ZC3H6, SPDYE2, MAPKBP1, TRABD2B, ACVR1C, RIMKLA, TTC38, NLRP14, HAAO, ZFP36L1, CYP1A1, DCAF11, LPAL2, AASS,
TMTC1, ADCY10, MUC4, SLC12A6, SULT1A1, RP11-574K11.31, GNMT, TBX3, ASPG, NBR2, ZNF429, FADS3, MTARC2, TEDC1, CLEC18B, SLC27A5, SUN2, MASP2, RP4-631H13.6, ACBD7, RPS6KA2, GSTA12P, TRIM73, RP11-308D16.2, TRPC5,
SS18L1, CMA1, SNED1, TH, DIPK2A, SDHAP1, NR1I3, DRD1, SNX29P1, MAT1A, TMC3, TSPYL4, CDHR3, SARDH, CLASP1, HTR2A, DNAJC12, TTC34, ACKR2, GOLGA2P5, C8A, FPGS, CCDC158, TNRC6C, SLC16A4,
DEPDC5, CTD-2104P17.1, ACOX2, C1RL, ANKDD1B, IZUMO4, PPP1R16A, CDH23, PPARA, PTPRD, MAGI2, APOA5, FSBP, ZNF862, PHB1P9, MUC20, VEGFA, POLR2J2, NEURL2, RP11-737O24.3, MIR1915HG, MT1M, RP4-682C21.2, CROCCP2, BMP1,
ZNF324, ESR2, MUC20P1, IRS1, AOX1, KIR3DX1, ZNF446, OAT, RP11-141C7.2, SIPA1L1, RGS14, CYP2D7, AZGP1P2, FBXW11P1, GPT, PVRIG, FABP7, PLAAT3, SLC22A20P, CARNS1, ZNF214, RP5-994D16.11, IGF1, MROH7, GRAMD2B

Down-regulated or lower (250):
RP11-426L16.10, BUB1, FCGR1A, PKIA, HPGDS, SMARCD1, UCP2, GTPBP4, MEAF6, HMGN1, MGAT2, CAV2, DCLRE1B, NME1, FMOD, TDRD7, CH507-152C13.3, KPNA2, LPL, IGFBP7, RP11-886H22.1, RCCD1, KLHL29, GPC4, ME1,
LAMP1, PARN, HHAT, RAC1, MPZL1, COL14A1, OLFM2, ALOX5AP, FCAMR, LEAP2, TPGS2, ERICH5, LUM, YWHAZ, PSME3, PDHA1, NCAPG, RHNO1, IMMT, MTHFD2, ITGA6, ELOVL6, UBD, UNC119, RAP2B,
CALU, SLAMF7, IGHV1-69, ITGB1BP1, TC2N, VOPP1, LASP1, VASP, PRKX, C1orf216, TFB1M, S100A4, HMGB3, ANGPT1, HEPH, GOT2, LAMB1, CYP4F22, SOBP, PDGFRA, TCF19, ANXA1, MYCBP, BCL2, CARS1,
ADORA3, HLA-DOA, STARD3NL, PDHB, TMEM70, LRCOL1, LAMC1, CHST9, MKI67, FAT1, OR2I1, SLC25A44, C1orf198, PPIC, LRRC8E, CDC123, KIF4A, AMIGO1, CXCL10, UBE2C, GORAB, CCRL2, PAM, COL3A1, ZNF410,
SLC15A4, SH2B3, UBE2T, TINF2, TXN, GATM, ABCF2, RRM2, TUBA1B, FAM153A, ABCC4, PITPNA, METTL9, TAGLN2, PDGFA, FGF21, TUBA8, NRM, RAB9A, SLC25A35, PPT1, FBXO36, SMARCC1, KRT8, MAPRE1,
MAP2K6, YWHAB, FAIM, SLAMF1, PHC2, CCR2, SMIM3, KCTD7, HNRNPAB, LY6K, IGHV4-61, ACKR3, CSTB, IP6K3, ITM2C, PIGR, LGALS3, RHOA, COMT, MAMDC4, TOP6BL, XPNPEP1, PDLIM1, F2RL1, IGHV2-70,
PRC1, MYL12B, ING2, RGS2, KRT18, CCNB1, WIPI1, CHI3L1, IQGAP3, PTPMT1, MOXD1, TMEM50A, RCAN3, TMEM9B, HMGB2, GLUD1, IFNGR2, OPTN, TRMT6, EHD4, PIGS, EIF2B2, TEX30, CEP85, DEFB1,
MELK, SMCO4, ARRDC2, FABP4, AAGAB, HCN3, SLC35F6, MKKS, PIP4K2C, KIAA0513, KCTD11, MAFB, GPI, USP18, YWHAH, FGFR2, CHD1L, SHROOM1, F13A1, C3AR1, FABP5, FCGR1BP, SP140, TSC22D1, FOXN4,
S100A14, PTTG1, SACK1F, ELMO2, RP11-234B24.6, ARRDC4, CD44, MYL12A, ATP6V1B2, HNRNPUL2, SLBP, STMN1, ERGIC1, PYGB, CNOT9, TIMM10B, TNFRSF11A, RNF24, CDCA5, GM2A, ANXA5, RAB1A, FSTL3, PKM, GYG1,
TMEM154, CDC42, ACLY, GNPDA1, RIOX2, OPA3, PINX1, MSL3, ZNF625-ZNF20, DCN, POGLUT2, RRM1, RRP1B, UGT1A9, SEPTIN6, CLIC1, ATP6V1H, TMEM165, NIP7, TUBA1C, GPNMB, FABP5P7, FHL1, LACC1, ARPC3
